# CGP-52432

Organism: Homo sapiens
Source: Enrichr library LINCS L1000 Chem Pert Consensus Sigs
Set type: genes differentially expressed after treatment with a drug or compound
Resource: https://maayanlab.cloud/sigcom-lincs/#/Download

Up-regulated or higher (243):
MALL, UPK1B, FBXO11, PCGF2, PYGB, FST, DBI, GINS2, HPGD, ZNF586, KRT19, TAF1D, SNRPB2, NKX2-1, RSL1D1, PODXL, SFTPB, HEY1, TUBA4A, RBPMS, KRT7, SDC2, SOX10, MCTP2, CPS1,
SNRPF, CFAP20, CENPN, MUC5B, TMEM70, RRS1, CTSC, CD22, TMEM243, ILK, WFDC1, GABRP, COBL, NUDT4, BICD1, LIMD1, SIVA1, RPL10, PNO1, DLK1, USP9Y, FBXO5, CGA, BPIFA1, MAGEA12,
RRP8, TOX3, MYBL1, ZNF551, DKC1, FSCN1, PLK1, SMS, CD59, HMGB3, CD79B, MT1E, SNX11, NOP56, ASCL1, PCNA, ZNF232, NIP7, TSPAN8, CR2, SOSTDC1, RPS4Y1, USP7, AK1, NOLC1,
SHB, FBXL12, CCND3, BMP6, MKI67, TSPAN1, IPO7, CALCA, FERMT1, MRPL17, POLR2L, EIF1AY, DRAM1, RFWD3, HOXC10, SPC25, POLDIP3, ACTG2, CYP4B1, LPCAT1, TMEM9B, ELOA, HAS2, ID1, MT1H,
UBE2S, FXYD3, SFTPC, LASP1, MSMB, SFTPD, IGFBP2, DKK1, DHRS2, BMP2, RPP38, PLXNA1, PAX5, PRDX1, TSPAN4, CCDC86, COL4A6, CXCL13, MYL1, NVL, CYBA, KRT18, GRK5, RRAS2, ODC1,
GLDC, EGR2, SCGB1A1, GNPTAB, KLHL21, MAGEA6, CCL19, CORO1C, MS4A1, TFF3, DDX3Y, AIM2, S100P, EIF3J, MAGEA3, SDC4, DIO1, SLPI, MAMLD1, L1CAM, PHLDA1, NCAPH, SHROOM2, RGS13, BIRC5,
PGK1, SLC34A2, PIMREG, CCR5, KRT13, GTSE1, ZBED2, RFC2, PIH1D1, AKAP1, ACTA1, TRAF4, UBE2G2, GMDS, CXCL9, SAP30, FLNA, STC1, CD9, APOH, C4BPA, TFPI2, PITX1, FOLR1, PHLDA2,
RAP2A, MGP, AGR2, FAIM, PMM2, CCL5, KDM5D, RCN1, LGALS3, ADO, TACSTD2, PGAM1, TBCC, WFDC2, PITPNC1, SERPINE1, CAMK2N1, OXTR, P2RX5, ITPA, SFTPA2, HS2ST1, CWC25, LMNB2, MEF2C,
FOXC1, PIP4K2B, SYNM, PTPN13, CRIP1, CRYAB, POU2AF1, ARPC5L, TCL1A, CHRNA9, IRAK1, MT1HL1, IRX5, RFTN1, ESPL1, CD52, CD19, EXOSC2, CYCS, TNFRSF21, SLC39A8, GPX1, CITED2, MLPH, MB,
E2F8, CYP2A6, ZNF654, OBSL1, ID3, ELF5, MYCBP, SUV39H1, PPIF, DTX4, ADCY9, HSPA8, CD8A, EFEMP1, CDCA4, RIPK4, CD81, KCNJ15

Down-regulated or lower (247):
ABCA12, ABCA2, ABCA8, ABLIM1, ACAP2, ADAM28, ADGRL4, AHCYL1, AKR1B10, AKR1C3, ALDH1A1, ANXA3, APOBEC1, APOLD1, AREG, ASAP2, ASNS, ASPN, ATP5PD, AZGP1, AZU1, C1QTNF3, CA2, CAAP1, CALML5,
CANX, CCPG1, CD36, CD93, CDK19, CDR2L, CFB, CFI, CHAC1, CLC, CLCA1, CLCN4, CLEC4A, CLGN, CLIC4, CLIC5, COG2, COL15A1, CSF2RB, CTNNA2, CTSG, CTSK, CTSO, CXCL14, CYBB,
DACH1, DCN, DDAH1, DDIT4, DEPP1, DHCR7, DHX40, DLD, DNAJC12, DSC1, E2F2, ECHDC2, ECI2, ECM1, ECM2, EEF1A2, EFNB2, EGLN3, EIF2AK1, ELANE, ELOVL5, EMX2, ENPP4, FADS2, FAM117A,
FCER1A, FDPS, FGL2, FILIP1L, FIS1, FMOD, FSTL1, FZD6, G0S2, GALC, GAREM1, GAS6, GATM, GCLC, GJA1, GLRX, GNAQ, GNAS, GPA33, GRB7, GRIA2, GRN, GULP1, HBB, HBP1,
HDHD3, HEPH, HERPUD1, HLA-B, HMGCS1, HMOX1, HSPA13, IFI27, IFI6, IFRD1, INHBA, ITGAM, JCAD, JUND, KCTD3, KIFAP3, KLF9, KLK6, KLK7, KRT1, LCN2, LDLRAD4, LEF1, LOX, LOXL2,
LPAR1, LRRC17, LXN, LYZ, MANSC1, MAP7, MBNL2, MEOX2, MICU2, MINPP1, MLF1, MMD, MMP11, MNDA, MPO, MPPED2, MS4A3, MS4A4A, MS4A6A, MSLN, MSMO1, MTMR11, NAMPT, NDFIP1, NDRG4,
NFIL3, NPTX2, NR4A2, OLFM4, OLFML2B, OMD, OPN3, P2RY14, P4HTM, PCCA, PCCB, PCK1, PCMTD2, PDGFD, PI3, PIGB, PILRB, PLAT, PLAU, PLCB3, PLEKHA5, PLIN2, PLK2, PLPP3, PLXDC1,
PPOX, PRKAR2B, PRPF4, PRSS3, PRTN3, PSAT1, PSEN1, PTPRG, PXDN, QPCT, RAB32, RAPGEF4, RCBTB1, REG1A, REG1B, REG3A, REXO2, RFC4, RGS5, RNASE1, RNASE2, RNASE6, RTN1, S100A7, S100A8,
S100A9, SC5D, SCD, SEC23A, SEL1L, SERPINF1, SFRP4, SH3YL1, SLC16A4, SLC7A11, SOX9, SPARCL1, SPON2, SPRED2, SPTLC1, SRGN, STC2, SUPV3L1, TAC1, TAPBP, TBC1D31, TBC1D9, TBL1XR1, TCF4, TES,
TGFBI, TGIF1, THBS4, TIMM9, TIMP3, TLE1, TLR4, TM4SF1, TM9SF3, TMEM204, TNFAIP6, TNFSF10, TOM1L1, TSPAN7, TYROBP, UBR4, UCHL1, VAT1, VCAM1, VPS28, ZEB1, ZFP36L2
